Organism: Homo sapiens
Source: Enrichr library LINCS L1000 Chem Pert
Set type: genes differentially expressed after treatment with a drug or compound
Resource: https://clue.io/

Up-regulated or higher (157):
A2M, ABHD4, ACKR3, ADAMTS5, ADCY9, ADIPOQ, AKR1C1, AKR1C2, ALDH5A1, ANGPTL2, APOD, ARHGEF12, ATP1B1, ATP9A, ATRX, BBX, BNIP3L, CALCOCO1, CBLB, CCNG2, CCPG1, CD14, CD163, CDIPT, CEP57,
CFB, CFD, COL15A1, COL4A5, COL6A1, COLEC12, CPE, CTSK, CYFIP2, DAB2, DCN, DDR1, DEFB1, DHCR24, DHRS3, DLG5, DNAJB2, DPT, DSP, EPAS1, EPHX1, ERBB2, ERBB4, F13A1, FADS2,
FAM117A, FAM8A1, FAXDC2, FCGBP, FOXO4, FTH1, GABARAPL1, GATA3, GDF15, GLUL, GOLGB1, GPM6B, GPNMB, GPRC5B, GPX3, GSE1, GSTM3, HMOX1, HOXA5, HSP90B1, HSPA1A, IFITM1, IGFBP3, IGFBP5, IL2RB,
IRS1, JUP, KCNJ2, KLHL24, KRT19, LAMP2, LCN2, LGR4, MARCHF6, MATN2, ME1, MLLT11, MXRA5, NR3C1, NUCB2, NUPR1, OPTN, ORAI3, OSR2, P4HA1, P4HTM, PBXIP1, PDGFRL, PEG10, PERP,
PIK3C2B, PIK3R3, PINK1, PLIN1, PLPP3, PLXNB2, PNRC1, PPL, PROM1, PRSS23, QPRT, RARRES1, RASGRP1, RBP4, RCN1, RNASE1, RUNX1T1, S100A4, SAT1, SCUBE2, SECISBP2L, SELENOP, SEMA3C, SERPINF1, SGCE,
SLC16A7, SLC2A1, SPINT1, SQSTM1, STC1, SULT1A1, SULT1A2, SYNE2, SYNE3, TBX3, TFAP2A, TFPI, TGFBR3, TMEM45A, TRD, TRIM29, TRPS1, TSKU, TXNIP, UCP2, USP9X, VAV3, VNN1, VTCN1, VWA5A,
WFDC2, WIPI1, WNK1, XIST, YPEL5, ZNF91, ZSCAN31

Down-regulated or lower (140):
- MCM10 (minichromosome maintenance 10 replication initiation factor)
- DDX21 (DExD-box helicase 21)
- FEN1 (flap structure-specific endonuclease 1)
- PUS7 (pseudouridine synthase 7)
- KIF20A (kinesin family member 20A)
- PRPF4 (pre-mRNA splicing tri-snRNP complex factor PRPF4)
- UPP1 (uridine phosphorylase 1)
- CDK1 (cyclin dependent kinase 1)
- S100A2 (S100 calcium binding protein A2)
- SUV39H1 (SUV39H1 histone lysine methyltransferase)
- LBR (lamin B receptor)
- CSE1L (chromosome segregation 1 like)
- TFDP1 (transcription factor Dp-1)
- CENPU (centromere protein U)
- PHLDA2 (pleckstrin homology like domain family A member 2)
- ARHGDIB (Rho GDP dissociation inhibitor beta)
- EMG1 (EMG1 N1-specific pseudouridine methyltransferase)
- BUB1 (BUB1 mitotic checkpoint serine/threonine kinase)
- LSM7 (LSM7 homolog, U6 small nuclear RNA and mRNA degradation associated)
- CTPS1 (CTP synthase 1)
- DUSP6 (dual specificity phosphatase 6)
- PHLDA1 (pleckstrin homology like domain family A member 1)
- GAL (galanin and GMAP prepropeptide)
- MCM3 (minichromosome maintenance complex component 3)
- HNRNPAB (heterogeneous nuclear ribonucleoprotein A/B)
- POLR3G (RNA polymerase III subunit G)
- CCNA2 (cyclin A2)
- UAP1 (UDP-N-acetylglucosamine pyrophosphorylase 1)
- SYNCRIP (synaptotagmin binding cytoplasmic RNA interacting protein)
- SLIRP (SRA stem-loop interacting RNA binding protein)
- TACC3 (transforming acidic coiled-coil containing protein 3)
- KIF14 (kinesin family member 14)
- MCM6 (minichromosome maintenance complex component 6)
- CDC6 (cell division cycle 6)
- NET1 (neuroepithelial cell transforming 1)
- EDNRB (endothelin receptor type B)
- NEK2 (NIMA related kinase 2)
- DTL (denticleless E3 ubiquitin protein ligase adapter)
- ANP32B (acidic nuclear phosphoprotein 32 family member B)
- CDC20 (cell division cycle 20)
- MYC (MYC proto-oncogene, bHLH transcription factor)
- SERPINE2 (serpin family E member 2)
- PFKP (phosphofructokinase, platelet)
- EREG (epiregulin)
- ZNF22 (zinc finger protein 22)
- CCN1 (cellular communication network factor 1)
- TUBA4A (tubulin alpha 4a)
- NOP16 (NOP16 nucleolar protein)
- COTL1 (coactosin like F-actin binding protein 1)
- CEP55 (centrosomal protein 55)
- C1QBP (complement C1q binding protein)
- SET (SET nuclear proto-oncogene)
- MCM4 (minichromosome maintenance complex component 4)
- CDC25A (cell division cycle 25A)
- MCM5 (minichromosome maintenance complex component 5)
- EXOSC2 (exosome component 2)
- THBS1 (thrombospondin 1)
- PDSS1 (decaprenyl diphosphate synthase subunit 1)
- ITGA6 (integrin subunit alpha 6)
- POLE2 (DNA polymerase epsilon 2, accessory subunit)
- RRM2 (ribonucleotide reductase regulatory subunit M2)
- BOP1 (BOP1 ribosomal biogenesis factor)
- MAFF (MAF bZIP transcription factor F)
- GLIPR1 (GLI pathogenesis related 1)
- NXT1 (nuclear transport factor 2 like export factor 1)
- ZDHHC6 (zDHHC palmitoyltransferase 6)
- TNC (tenascin C)
- SRSF7 (serine and arginine rich splicing factor 7)
- FBP1 (fructose-bisphosphatase 1)
- TIPIN (TIMELESS interacting protein)
- AMD1 (adenosylmethionine decarboxylase 1)
- PRPS1 (phosphoribosyl pyrophosphate synthetase 1)
- HMGA2 (high mobility group AT-hook 2)
- SRM (spermidine synthase)
- PAICS (phosphoribosylaminoimidazole carboxylase and phosphoribosylaminoimidazolesuccinocarboxamide synthase)
- PPAT (phosphoribosyl pyrophosphate amidotransferase)
- MYBL2 (MYB proto-oncogene like 2)
- VRK1 (VRK serine/threonine kinase 1)
- MCL1 (MCL1 apoptosis regulator, BCL2 family member)
- LMNB1 (lamin B1)
- EIF5A (eukaryotic translation initiation factor 5A)
- RRS1 (regulator of ribosome synthesis 1)
- FABP5 (fatty acid binding protein 5)
- BIRC5 (baculoviral IAP repeat containing 5)
- UBE2S (ubiquitin conjugating enzyme E2 S)
- RPS2 (ribosomal protein S2)
- TIMM13 (translocase of inner mitochondrial membrane 13)
- SERPINE1 (serpin family E member 1)
- MELK (maternal embryonic leucine zipper kinase)
- SRSF3 (serine and arginine rich splicing factor 3)
- PLK1 (polo like kinase 1)
- TRIP13 (thyroid hormone receptor interactor 13)
- IER2 (immediate early response 2)
- CENPA (centromere protein A)
- POLR1G (RNA polymerase I subunit G)
- ARHGDIA (Rho GDP dissociation inhibitor alpha)
- PODXL (podocalyxin like)
- EZH2 (enhancer of zeste 2 polycomb repressive complex 2 subunit)
- PNP (purine nucleoside phosphorylase)
- PLAC8 (placenta associated 8)
- NOP56 (NOP56 ribonucleoprotein)
- SRI (sorcin)
- RFC2 (replication factor C subunit 2)
- EIF4EBP1 (eukaryotic translation initiation factor 4E binding protein 1)
- JPT1 (Jupiter microtubule associated homolog 1)
- LSM6 (LSM6 homolog, U6 small nuclear RNA and mRNA degradation associated)
- PCNA (proliferating cell nuclear antigen)
- NOLC1 (nucleolar and coiled-body phosphoprotein 1)
- ADRB2 (adrenoceptor beta 2)
- AK4 (adenylate kinase 4)
- SLC20A1 (solute carrier family 20 member 1)
- NPM3 (nucleophosmin/nucleoplasmin 3)
- MALL (mal, T cell differentiation protein like)
- PFAS (phosphoribosylformylglycinamidine synthase)
- GINS2 (GINS complex subunit 2)
- FOSL1 (FOS like 1, AP-1 transcription factor subunit)
- RXYLT1 (ribitol xylosyltransferase 1)
- GRPEL1 (GrpE like 1, mitochondrial)
- STMN1 (stathmin 1)
- EIF2S1 (eukaryotic translation initiation factor 2 subunit alpha)
- HMGB2 (high mobility group box 2)
- CCNF (cyclin F)
- FOXM1 (forkhead box M1)
- RANBP1 (RAN binding protein 1)
- AURKA (aurora kinase A)
- LMNB2 (lamin B2)
- POLR1E (RNA polymerase I subunit E)
- MKI67 (marker of proliferation Ki-67)
- ABCE1 (ATP binding cassette subfamily E member 1)
- CYCS (cytochrome c, somatic)
- PUM3 (pumilio RNA binding family member 3)
- GINS1 (GINS complex subunit 1)
- SRSF6 (serine and arginine rich splicing factor 6)
- ZBTB18 (zinc finger and BTB domain containing 18)
- AXL (AXL receptor tyrosine kinase)
- DKC1 (dyskerin pseudouridine synthase 1)
- RFC3 (replication factor C subunit 3)
- RRP1B (ribosomal RNA processing 1B)
- RBM34 (RNA binding motif protein 34)
- DBF4 (DBF4-CDC7 kinase regulatory subunit)

Gene list: LJP006 MCF10A 24H-geldanamycin-10
